Organism: Homo sapiens
Source: Enrichr library RummaGEO DrugPerturbations 2025
Set type: genes differentially expressed after treatment with a drug or compound
Resource: https://rummageo.com/

Up-regulated or higher (1748):
AACS AARS1 AASS ABCA1 ABCA2 ABCB1 ABCG1 ABCG2 ABHD10 ABHD11 ABHD12 ABHD14B ABHD6 ABI3BP ABLIM1 ABR ACAA2 ACACB ACADM ACBD7 ACD ACO1 ACOT7 ACP6 ACSF2
ACSL3 ACSS1 ACSS2 ACTL6A ADAM8 ADD3 ADGRE1 ADI1 ADNP2 AFAP1L2 AGA AGBL5 AGFG2 AGMAT AGPAT2 AHCYL1 AICDA AIDA AIFM1 AIG1 AIMP2 AK3 AK4 AKR1B1 AKR7A2
ALAS1 ALCAM ALDH1B1 ALDH1L2 ALDH3A2 ALDH5A1 ALDH6A1 ALDH9A1 ALG10B ALG9 ALOX5AP ALYREF AMDHD2 AMER1 AMIGO2 AMZ1 ANG ANK2 ANKEF1 ANKMY2 ANLN ANO6 ANXA1 ANXA11 ANXA5
APBA1 APEX2 APLP1 APLP2 APOBEC3B APOBEC3H APOC1 APOL3 ARAP3 AREG ARF5 ARG2 ARHGAP11A ARHGAP21 ARHGAP26 ARHGDIB ARHGEF39 ARHGEF40 ARHGEF6 ARL4D ARL6IP1 ARRB1 ASB13 ASCL1 ASF1B
ASIC1 ASL ASNS ASPM ASPNAT ASRGL1 ATAD2 ATAD5 ATF3 ATF4 ATF7IP2 ATP10D ATP11A ATP1A3 ATP1A4 ATP1B1 ATP5F1A ATP5F1B ATP5IF1 ATP7B ATPAF1 ATRAID ATRIP ATXN7L1 AUNIP
AURKA AURKB AXIN2 B3GLCT B4GALT6 BAIAP2L1 BARD1 BASP1 BATF3 BAZ1B BBS7 BCAS3 BCAS4 BCHE BCL6B BCL9L BCOR BCORL1 BDH2 BEND4 BHLHA15 BIN1 BIRC5 BLVRA BLVRB
BMAL2 BNIP3L BORA BRCA1 BRCA2 BRI3BP BRIP1 BTG3 BTK BUB1 BUB1B BUB1B-PAK6 BUB3 C11orf21 C12orf75 C18orf54 C1D C1orf198 C1R C21orf58 C3orf18 C4orf46 C5orf34 C9orf40 CA2
CABLES2 CACHD1 CACNB3 CACYBP CALM1 CALR CALU CAMSAP1 CANX CAPN5 CARD10 CARD11 CARHSP1 CARMIL1 CASP1 CASP2 CASP7 CAV1 CAV2 CBFB CBR1 CBR4 CBX2 CBX5 CCDC134
CCDC136 CCDC15 CCDC150 CCDC34 CCDC50 CCDC51 CCDC71L CCDC77 CCHCR1 CCL5 CCNA2 CCNB1 CCNB2 CCND1 CCNE1 CCNF CCNO CCPG1 CD247 CD38 CD4 CD44 CD83 CDA CDC20
CDC25A CDC25B CDC25C CDC42EP4 CDC45 CDC6 CDC7 CDCA2 CDCA3 CDCA4 CDCA5 CDCA7 CDCA7L CDCA8 CDH18 CDK1 CDK17 CDK2 CDK4 CDKL5 CDKN2AIP CDKN3 CDT1 CDYL2 CENPA
CENPE CENPF CENPH CENPI CENPK CENPM CENPN CENPO CENPS-CORT CENPU CENPW CEP120 CEP152 CEP295 CEP41 CEP55 CEP57 CEP72 CERCAM CERS6 CFAP20 CGAS CGN CHAF1A CHAF1B
CHCHD3 CHD1L CHD4 CHEK1 CHN1 CHPT1 CHRNA5 CHRNB1 CHST14 CHTF18 CHTF8 CIB2 CIP2A CISD2 CISH CKAP2 CKAP2L CKAP5 CKB CKLF CKMT1A CKS1B CKS2 CLCN4 CLCN5
CLINT1 CLMN CLSPN CLSTN1 CLTCL1 CLU CMAS CMBL CMSS1 CMTM3 CMTM7 CMTM8 CNKSR2 CNOT1 CNPY3 CNRIP1 COBLL1 COCH COL27A1 COL4A5 COMTD1 COPRS COPS8 COPZ2 COQ10A
COQ2 COQ5 CORIN CORO1A CORO2A COX15 COX8A COXFA4L2 CPLX1 CPNE2 CPOX CPSF3 CPT1A CPT2 CRACD CREB3L4 CREG1 CRELD2 CRTAP CRYBG2 CSRNP1 CSRP1 CSTF3 CT45A10 CTCF
CTDSP1 CTDSP2 CTNNAL1 CTNNBIP1 CTPS2 CTSS CXADR CXCL16 CYB561 CYB5A CYP2U1 DAB2IP DAGLA DARS2 DBF4B DBN1 DCLRE1B DCXR DDB2 DDIAS DDIT3 DDOST DDR1 DDX11 DDX19B
DDX28 DECR1 DEK DEPDC1 DEPDC1B DERA DERL2 DERL3 DGCR6L DGCR8 DGKA DGUOK DHCR24 DHDDS DHFR DHRS11 DHRS2 DHRS7 DHTKD1 DIAPH3 DIP2C DIXDC1 DLGAP5 DLST DLX2
DMAC1 DMTN DNA2 DNAH6 DNAJA1 DNAJB1 DNAJB11 DNAJC1 DNAJC10 DNAJC19 DNAJC6 DNAJC9 DNMT1 DNMT3B DOCK10 DOK1 DOK7 DONSON DOP1B DPF1 DPH5 DPY19L1 DPYSL2 DSCC1 DSN1
DTD1 DTL DTNA DTYMK DUSP2 DUSP3 DUSP7 DUSP9 DUT DYNC2H1 DYNC2I2 DYNLL2 DYNLT2B DYRK2 DYRK4 DZIP3 E2F1 E2F7 E2F8 ECE1 ECHS1 ECI1 ECT2 EDEM1 EEF2K
EEIG1 EFHD2 EGFL7 EHD3 EHD4 EIF2AK1 EIF4A3 EIF4EBP1 EIPR1 ELF4 ELMOD1 EMB EME1 EML1 EMP1 ENAH ENO2 ENO3 ENOPH1 ENOSF1 ENPP1 EPB41L5 EPHB2 EPHB6 EPHX1
EPS8 EPS8L2 ERAP1 ERC2 ERCC6L ERI2 ERMP1 ERO1A ERP29 ERV3-1 ESAM ESCO2 ESPL1 ESRP1 ESYT1 ETFB ETHE1 ETV4 ETV5 EXO1 EXO5 EXOSC9 EXT2 EZH2 FAAH2
FABP5 FABP6 FADS2 FAHD2A FAHD2B FAM107B FAM111A FAM111B FAM114A1 FAM161A FAM171A1 FAM171A2 FAM171B FAM3C FAM90A1 FANCA FANCB FANCD2 FANCG FANCI FBN1 FBXO4 FCRL4 FCRL5 FDX1
FECH FEN1 FGF13 FHOD1 FIGNL1 FIRRM FKBP4 FKBP5 FLNB FLOT1 FMC1-LUC7L2 FMNL3 FN3KRP FNBP1L FNIP2 FOXM1 FOXP4 FOXRED1 FRAS1 FRAT1 FRG1 FRY FRYL FSD1 FST
FTH1 FUNDC1 FUOM FUS FZD1 FZD2 FZD5 FZD7 FZR1 G6PC3 GALK1 GALNT1 GALNT6 GATA3 GATB GCH1 GCHFR GCNT3 GDAP1 GDF11 GDF15 GDPD5 GEMIN4 GFI1 GFPT1
GGCT GGH GGT7 GHITM GIMAP8 GINS1 GINS2 GINS3 GINS4 GJD3 GLB1 GLDC GLIPR2 GLIS2 GLUL GLYAT GMDS GMNN GMPS GNAS GOLM1 GOLT1A GOT2 GPAT3 GPC1
GPR153 GPRIN1 GPSM2 GPT2 GPX1 GPX7 GRAMD1B GRAMD1C GRID1 GRK2 GRK3 GSN GSTCD GSTK1 GSTM4 GSTO2 GSTZ1 GTSE1 GTSF1 GUCD1 GUSB GXYLT1 H1-2 H1-4 H1-5
H2AC11 H2AC14 H2AC25 H2AC6 H2AC7 H2AX H2AZ1 H2AZ2 H2BC11 H2BC12 H2BC17 H3-3B H3C7 H4C15 HACD3 HADH HADHA HAGH HAPLN3 HASPIN HAT1 HAUS1 HAUS4 HAUS8 HAX1
HCN3 HDAC1 HDLBP HELLS HERC5 HERPUD1 HEXB HEYL HHEX HIBADH HID1 HIKESHI HINT2 HIP1 HIRIP3 HJURP HLA-A HLA-B HLA-C HLA-F HLTF HMGB1 HMGB2 HMGB3 HMGN2
HMGN5 HMMR HNRNPAB HNRNPF HNRNPH3 HNRNPL HNRNPLL HOXA1 HOXB7 HOXC13 HOXC6 HPCAL1 HPCAL4 HPDL HPGD HPS3 HROB HSD17B11 HSD17B7 HSP90AA1 HSP90B1 HSPA1A HSPA1B HSPA2 HSPA4L
HSPA5 HSPA6 HSPA8 HSPA9 HSPB1 HSPD1 HSPH1 HYDIN HYKK HYOU1 ICMT IDH1 IDH2 IFI27L1 IFIT3 IFT22 IGFBP6 IKBIP IL12A IL15 IL1RAP IL22RA1 IL23A IL2RB IL4R
ILDR2 IMMT IMPA2 IMPACT INAVA INCENP ING1 INHBE INIP INKA2 INPP5D IPO5 IQGAP2 IQGAP3 IQSEC3 IRAK2 IRF5 ISOC1 ITGA3 ITGAL ITGB3BP ITGB5 ITGB7 ITM2B ITM2C
ITPKA ITPR1 ITPR3 ITPRID2 ITPRIP ITPRIPL2 JADE1 JADE2 JADE3 JAG2 JAKMIP2 JAM2 JAM3 JOSD1 KANK2 KATNAL2 KAZALD1 KCNIP3 KCNK6 KCNMB4 KCNS3 KCTD1 KDELR3 KIAA0040 KIAA1549
KIAA1671 KIF11 KIF14 KIF15 KIF16B KIF18A KIF18B KIF1B KIF1C KIF20A KIF20B KIF22 KIF23 KIF24 KIF2A KIF2C KIF3C KIF4A KIF5C KIFC1 KLF3 KLF5 KLHDC7B KLHDC8B KLHL22
KLHL23 KNL1 KNSTRN KNTC1 KPNA2 KREMEN2 KRT8 KRT81 KSR1 LACC1 LACTB2 LAMA5 LAMC1 LAMP3 LCLAT1 LDAF1 LDLR LEFTY2 LGALS1 LGALS9C LHFPL6 LHX3 LILRA2 LILRB1 LILRB4
LIMD2 LIMK2 LIN28B LIN9 LIPH LMNB1 LMO7 LPCAT2 LPIN2 LRBA LRIG1 LRR1 LRRC1 LRRC20 LRRC61 LRRC8C LRRC8D LRRCC1 LSM11 LSM3 LSP1 LSR LTA4H LTBP1 LY6E
LY75-CD302 MAD2L1 MAD2L2 MAGED4 MAGEF1 MAGI3 MAGOHB MAGT1 MANBA MANEAL MANF MAP3K15 MAP3K20 MAP3K21 MAP3K8 MAP4 MAP4K4 MAP7 MARCHF3 MARCKSL1 MARVELD1 MAST4 MASTL MBNL3 MBOAT1
MBOAT2 MBTPS2 MCC MCCC2 MCF2L MCIDAS MCM10 MCM3 MCM4 MCM5 MCM6 MCM7 MCM8 MCMBP MCOLN3 MCUB MDGA1 MDH1 MDK MED12L MEI1 MELK MELTF MESD MEST
METAP2 MFAP3L MFGE8 MFHAS1 MFSD6 MGME1 MGST1 MGST3 MICAL2 MICB MICU1 MIS12 MIS18A MKI67 MLC1 MLH1 MMD MMP1 MND1 MNX1 MOCS2 MOG MOV10 MPP2 MPP3
MPP7 MPST MPZL2 MRM2 MRPL16 MRPL39 MRPL40 MRPS18B MRPS5 MSH2 MSH5 MSH6 MSRB1 MSRB2 MSTO1 MTA3 MTCL3 MTFP1 MTFR2 MTHFD1 MTHFD2 MTMR2 MTURN MTX2 MUSK
MYBL2 MYBPC2 MYCL MYH10 MYH15 MYO19 MYO5B MYO6 MYORG MZB1 MZT1 MZT2A N4BP2 NABP2 NAGK NASP NATD1 NCAM1 NCAPD2 NCAPD3 NCAPG NCAPG2 NCAPH NCAPH2 NCEH1
NCF2 NCKIPSD NCOA3 NCS1 NDC1 NDC80 NDRG1 NDRG2 NDUFS1 NDUFS2 NEB NECTIN2 NEDD4L NEIL3 NEK2 NEMP1 NEMP2 NEO1 NFATC1 NFIA NFIB NFIX NFU1 NFXL1 NHSL1
NIBAN1 NIBAN2 NIN NINJ1 NIPAL1 NIPAL4 NIPSNAP1 NLGN2 NLRP4 NLRX1 NMI NMT2 NOTCH1 NPPC NQO1 NR4A1 NRGN NRM NRP2 NRSN2 NSD2 NT5C1A NT5DC2 NTRK2 NUAK2
NUCB1 NUCB2 NUCKS1 NUDT1 NUDT15 NUDT8 NUF2 NUP107 NUP155 NUP210 NUP37 NUP62CL NUSAP1 NXPH4 OBSCN OCIAD1 OCIAD2 ODF2 OGFRL1 OIP5 OPN3 OPTN ORAI1 ORC6 OS9
OSBPL1A OSBPL5 OSBPL6 OSGIN1 OTULINL OTX1 OXCT1 P2RX7 P3H4 P4HA2 P4HB P4HTM PABPC1L PACSIN2 PACSIN3 PALD1 PALLD PAOX PAPSS1 PAQR4 PARP12 PARP16 PARP3 PARP8 PBK
PCBD1 PCCA PCDHA11 PCDHB6 PCK2 PCLAF PCLO PCNA PCNT PCTP PCYOX1 PDE1A PDE4B PDE4D PDE4DIP PDGFRB PDHA1 PDHB PDIA3 PDIA4 PDIA6 PDK3 PDLIM1 PDLIM7 PDS5B
PDXK PDXP PECR PFKFB3 PFKP PFN2 PGGHG PGM1 PGM2 PGM2L1 PGP PGRMC1 PHF13 PHF19 PHGDH PHLPP1 PHYH PI4K2B PIDD1 PIGK PIK3AP1 PINK1 PIR PJA1 PKIA
PKMYT1 PKN1 PKP4 PLA2G2D PLAAT2 PLAAT3 PLAAT4 PLCD1 PLCD3 PLCG1 PLCXD1 PLD4 PLEKHA2 PLEKHA7 PLEKHB1 PLIN2 PLK1 PLK4 PLOD1 PLP2 PLPP1 PLPP3 PLPP6 PLS1 PLSCR3
PLXND1 PM20D1 PMAIP1 PMEPA1 PNMA6A PNPLA2 PNPO POC1A PODXL POGLUT2 POLA1 POLA2 POLD3 POLDIP2 POLE POLE2 POLE3 POLK POLL POLR1A POLR1B POLR1E POLR2M POMGNT2 PPA2
PPDPF PPFIBP1 PPIA PPIB PPM1G PPM1H PPP1CA PPP1R16B PPP1R18 PPP2R1B PPP2R3B PPP4R1 PRADC1 PRC1 PRCP PRDM13 PRDX5 PRIM1 PRKAG3 PRKAR2B PRKCA PRKCB PRKCD PRKCQ PRKCZ
PRKD2 PRKX PRMT6 PROB1 PROS1 PRPF4 PRR11 PRR33 PRSS16 PRSS2 PRSS21 PRXL2A PRXL2B PSAT1 PSIP1 PSMB10 PSMC3IP PSMD10 PSMD7 PSPC1 PSPH PSRC1 PTER PTMA PTMS
PTPDC1 PTPMT1 PTPN18 PTPN9 PTPRJ PTPRS PTTG1 PXMP2 PYCR1 QDPR QPRT RAB11FIP4 RAB15 RAB27A RAB31 RAB33B RAB37 RAB3IP RAB43 RACGAP1 RAD18 RAD51 RAD51AP1 RAD51C RAD51D
RAD54B RAD54L RAD9A RADX RAI1 RALB RALY RANBP1 RANGAP1 RAP2B RASA4 RASAL1 RASSF2 RASSF3 RASSF6 RASSF8 RAVER2 RBBP7 RBKS RBL1 RBM15 RCAN2 RCAN3 RCBTB1 RCC1
RCC1L RCC2 RCN1 RCSD1 RECQL RECQL4 REEP4 REEP5 REPS2 REXO5 RFC2 RFC3 RFC4 RFC5 RFTN1 RFWD3 RGS1 RGS2 RHBDD2 RHEBL1 RHNO1 RHOBTB3 RHOD RHOF RHOV
RHPN1 RHPN2 RIMKLB RIPOR1 RMI1 RMI2 RNASE12 RNASEH2A RNF135 RNF138 RNF144A RNF213 RNPEP ROCK2 RPA3 RPAIN RPL15 RPL39L RPL5 RPN1 RPN2 RPP25 RPSA RPUSD3 RRM1
RRM2 RTKN RTKN2 RTN1 RTTN RUMY1 RUMY2 RUMY4 RUSC1 RUSF1 RWDD2B RXRA RXYLT1 S100A10 S100A4 S100A6 SACK1D SAE1 SAMHD1 SANBR SAPCD2 SARDH SCAMP5 SCARB1 SCCPDH
SCD5 SCGB1D1 SCHIP1 SCN4A SCN8A SDC4 SDSL SEC11A SEC16B SEL1L3 SELENOK SELPLG SEMA4D SEMA4F SEMA7A SEPHS2 SEPSECS SEPTIN3 SEPTIN6 SEPTIN8 SEPTIN9 SERPINB8 SERPINF1 SERPINH1 SERPINI1
SESN2 SESN3 SESTD1 SETD3 SFXN1 SFXN5 SGCB SGO1 SGO2 SGSM1 SH2B3 SH2D2A SH3RF1 SHCBP1 SHMT1 SHMT2 SHPK SHROOM1 SIAE SIDT1 SIGLEC10 SIGMAR1 SIN3A SIPA1 SIRPA
SIVA1 SKA1 SKA2 SKA3 SLAIN2 SLC12A7 SLC16A6 SLC16A9 SLC18B1 SLC19A1 SLC20A1 SLC22A17 SLC25A10 SLC25A11 SLC25A15 SLC25A37 SLC25A5 SLC25A6 SLC27A2 SLC27A6 SLC2A5 SLC30A3 SLC30A4 SLC31A1 SLC35B1
SLC35D1 SLC37A4 SLC39A14 SLC43A1 SLC43A3 SLC4A11 SLC4A7 SLC50A1 SLC66A1 SLC66A2 SLC6A9 SLC71A2 SLC7A1 SLC8B1 SLC9D1 SLCO4C1 SMAD3 SMAD6 SMC1A SMC4 SMC6 SMCO4 SMIM29 SMPDL3B SMTN
SNAPIN SNN SNPH SNRNP25 SNRPB SNRPN SNTB1 SNX30 SNX33 SNX9 SOAT1 SOCS6 SORBS1 SORBS3 SORD SORT1 SP140 SPAG5 SPATA13 SPATA20 SPATA31C2 SPATA33 SPATS2L SPC24 SPC25
SPDL1 SPECC1 SPEG SPIN4 SPINDOC SPIRE1 SPNS1 SPRY1 SPTA1 SPTBN1 SPTBN4 SPTLC2 SQOR SRBD1 SRD5A1 SREBF1 SRGAP2 SRGAP2B SSBP3 SSPN SSRP1 SSX2 SSX2B ST20-MTHFS ST3GAL4
STAT5A STAT6 STEAP1 STEAP3 STIL STK24 STK39 STMN1 STRADB STRBP STRIP2 STYXL1 SUCLA2 SUCLG2 SULT1A1 SUPT16H SUV39H1 SV2A SYNE2 SYNJ2 TAC4 TACC3 TACO1 TACR1 TADA3
TARS2 TBC1D1 TBC1D9 TBL1X TCAF1 TCF19 TCOF1 TCP11L1 TCTA TDO2 TEC TEDC1 TEDC2 TES TEX15 TEX19 TEX30 TFDP1 TGFBR3 THEMIS2 THOC3 THRA THYN1 TICRR TIGIT
TIMELESS TIMM21 TIMMDC1 TIPIN TJP2 TK1 TK2 TKFC TLCD3A TLE1 TLNRD1 TLR3 TLR6 TM7SF3 TMBIM6 TMCO4 TMEM106C TMEM109 TMEM132A TMEM14B TMEM14C TMEM154 TMEM156 TMEM164 TMEM209
TMEM237 TMEM41B TMEM54 TMEM63C TMEM69 TMEM9 TMEM97 TMOD1 TMPO TMSB10 TMTC4 TMX4 TNIK TNNT1 TOE1 TOMM34 TOP2A TOP3A TOPBP1 TOX4 TP53 TP53I3 TP53INP2 TPD52L2 TPGS2
TPI1 TPX2 TRABD2A TRAF1 TRAF3IP3 TRAIP TRANK1 TRAP1 TRAT1 TRERF1 TREX1 TRIB2 TRIB3 TRIM16 TRIM24 TRIM31 TRIM36 TRIM5 TRIP13 TROAP TRPC1 TRPM8 TRPV1 TSPAN12 TSPAN13
TSPAN3 TSPAN33 TSPAN5 TSPAN9 TSPO TSPYL2 TSTD1 TTC22 TTC7A TTC8 TTK TTLL7 TTYH3 TUBA1B TUBB TUBB2B TUBB6 TUBG1 TUFT1 TUT1 TXNDC17 TYMS TYRO3 UAP1L1 UBB
UBE2C UBE2E1 UBE2E3 UBE2I UBE2S UBE2T UBL4A UBR7 UCK2 UCP2 UGDH UHRF1 UNC119B UNC13D UNG UPP1 USP1 USP2 USP22 USP27X USP28 USP51 VANGL1 VAT1 VAV2
VDR VGLL4 VIM VIPR1 VPS25 VRK1 VSIG2 WARS1 WASF1 WASF3 WASHC3 WDFY2 WDHD1 WDR41 WDR76 WEE1 WIPI1 WRAP53 WSB2 WWC1 WWOX XPC XRCC2 XXYLT1 YEATS4
YWHAH YWHAQ ZBED1 ZBTB14 ZBTB47 ZFHX3 ZFP36L2 ZFP57 ZFTA ZGRF1 ZMYND8 ZNF100 ZNF124 ZNF232 ZNF253 ZNF350 ZNF367 ZNF385A ZNF395 ZNF462 ZNF467 ZNF48 ZNF496 ZNF519 ZNF530
ZNF551 ZNF589 ZNF619 ZNF664 ZNF670 ZNF672 ZNF680 ZNF695 ZNF703 ZNF724 ZNF736 ZNF747 ZNF768 ZNF772 ZNF792 ZNF83 ZNF844 ZNF93 ZNF98 ZW10 ZWILCH ZWINT ZYX

Down-regulated or lower (1109):
AARS2, ABCA5, ABCB8, ABCC10, ABCF2-H2BK1, ACADVL, ACD, ACOX1, ADAM22, ADAM28, ADAM9, ADAMTS12, ADAMTS17, ADAMTS20, ADAMTSL4, ADAR, ADGRE5, AFDN, AFF1, AFTPH, AGAP5, AGAP6, AGPAT5, AHI1, AHNAK,
AIM2, AK1, AKAP8, AKAP8L, AKIRIN2, AKT1S1, AKT2, ALPK2, ANGPTL1, ANKRD12, ANKRD13B, ANKRD13C, ANKRD23, ANKRD27, ANKRD28, ANKRD33B, ANKS1A, ANKZF1, ANO8, AP1G1, AP1S3, AP2B1, APOL6, ARFGEF1, ARHGAP12,
ARHGAP25, ARHGEF1, ARHGEF12, ARHGEF2, ARID1B, ARL4C, ARL8A, ARMC6, ARPP19, ARRDC3, ASCC3, ASF1A, ASH1L, ASS1, ASXL1, ATF5, ATF6B, ATG2B, ATG5, ATG9A, ATM, ATOSA, ATOX1, ATP13A3, ATP6V0A1,
ATP6V1A, ATXN1, AZIN1, BABAM1, BAK1, BANP, BAZ2A, BCL11B, BCL2L1, BCL2L11, BCLAF1, BCLAF3, BDP1, BHLHE40, BIRC3, BIRC6, BLTP2, BLTP3A, BLZF1, BMP6, BNC2, BOP1, BPNT2, BRD10, BRD2,
BRD9, BRF2, BRWD1, BSDC1, BST2, BTAF1, BTG2, BTN2A1, BTN2A2, BTN3A1, BYSL, C12orf57, C16orf54, C19orf12, C1GALT1C1, C21orf91, C2orf72, C6orf120, C6orf62, C9orf78, CAB39L, CACNA1A, CACNG8, CALCOCO2, CAMK4,
CARD8, CASP4, CASP8, CBLN2, CC2D1B, CCAR2, CCDC124, CCDC159, CCDC167, CCDC47, CCDC69, CCDC88A, CCDC88C, CCL4, CCNC, CCND2, CCNL1, CD180, CD28, CD37, CD40LG, CD48, CD59, CD70, CD99L2,
CDC16, CDC37, CDC40, CDH23, CDH9, CDK11A, CDKN1B, CDKN1C, CDPF1, CDV3, CEBPZOS, CECR2, CELF2, CEMIP2, CENPT, CEP128, CEP290, CFAP126, CFL2, CHD7, CHERP, CHIC1, CHIT1, CHMP2A, CHMP7,
CHPF2, CHST15, CIC, CIITA, CITED2, CLASRP, CLCC1, CLCN3, CLDND1, CLEC1B, CLEC2D, CLEC7A, CLN8, CLOCK, CLPTM1, CLPTM1L, CNOT6L, CNOT7, COL11A2, COL24A1, COMMD3, COMMD3-BMI1, COPS5, COX6B1, CPEB2,
CPEB4, CPM, CPNE3, CRCP, CRHR2, CRIM1, CRLF1, CRTC1, CRY2, CRYBG3, CSGALNACT2, CSPP1, CSRNP2, CTNND1, CTSK, CTU2, CUL7, CUL9, CUX2, CYB5R1, CYB5R4, DAZAP2, DCAF13, DCAF8, DCC,
DCTN4, DDA1, DDHD1, DDR2, DDX17, DDX39B, DDX3X, DDX47, DEDD2, DENND4A, DENND5B, DGAT1, DHDDS, DHPS, DIMT1, DMAC2, DMD, DMPK, DNAJC16, DNAJC2, DNTTIP2, DOCK2, DOCK8, DOK3, DOP1A,
DOT1L, DPH1, DPH2, DPP7, DPY19L2, DPYSL4, DRC3, DTX3, DUSP16, DUSP22, DUSP5, DYNC1H1, DYNC1LI2, ECPAS, EDEM3, EEF1A1, EEF1E1, EEF2, EFHC1, EIF2AK2, EIF2AK3, EIF2B1, EIF3G, EIF3I, EIF3K,
EIF4A2, ELK4, ELL, ELL2, ELOF1, EMC10, EMC2, EML5, EMP3, ENAM, ENTR1, EPG5, EPN1, EPS15L1, ERC1, ERICH3, ERMARD, ETV6, EVI2A, EYA1, EYA3, EYA4, EZH1, EZR, FA2H,
FAM117A, FAM120B, FAM174B, FAM174C, FAM78B, FAM8A1, FBH1, FBRS, FBXL20, FBXL4, FBXO10, FBXO28, FBXO30, FBXO46, FBXW2, FCER2, FCMR, FDFT1, FGFR1, FGR, FHIP2A, FITM2, FKTN, FLAD1, FLNA,
FNBP1, FNBP4, FNDC3B, FOS, FOXO3, FOXP2, FRMD3, FRMD6, FTL, FUNDC2, FYCO1, GABARAPL1, GABRA3, GADD45B, GAGE12J, GALNS, GALNT9, GAPDH, GARRE1, GAS7, GBP2, GCN1, GDI1, GGN, GJA1,
GJA3, GLCCI1, GMEB1, GMFB, GNG7, GNPDA1, GOLGA7B, GOLGA8A, GOLGA8B, GOLGB1, GPATCH2L, GPBP1L1, GPC4, GPR107, GPR108, GPR15, GPR75, GRID2, GRK5, GRWD1, GSE1, GSK3A, GSR, GTF2A1, GTF2E2,
GTF2F1, GTPBP3, GYS1, H1-10, H4C15, HBS1L, HEATR1, HECTD4, HGSNAT, HINT3, HIVEP1, HIVEP3, HLA-DMA, HLA-DPA1, HLA-DQA1, HLA-DQB2, HLA-DRA, HLA-DRB1, HLA-DRB3, HMBOX1, HMCES, HMGCR, HMGCS1, HMGN4, HNRNPH2,
HOMER3, HOOK3, HRH2, HSF5, HSP90AB1, HYCC2, ICAM1, ICE1, ICOSLG, IDS, IFI16, IFI30, IFIH1, IFITM1, IFNAR1, IGF2BP1, IGF2R, IKBKB, IL6R, IL6ST, ILF3, ILRUN, INSIG1, INSR, INTS10,
INTS9, IPO4, IRAK3, IRF3, IRF4, IRF9, IRGQ, ISCA1, ITGB8, JAG1, JAK3, JARID2, JCHAIN, JUND, KCNA2, KCNJ14, KCTD20, KDELR1, KDM4B, KDM5B, KHDC4, KIAA0232, KIAA1217, KLC3, KLF13,
KLF6, KLHDC3, KMT2B, KMT2D, KRI1, L3MBTL1, LAPTM4A, LARGE1, LARP1, LATS1, LCA5, LDHA, LDLR, LEMD2, LENG8, LGALS8, LIFR, LIN9, LINS1, LMF1, LMNA, LOC102724428, LOC112694756, LPIN1, LPXN,
LRP10, LRRC14B, LRRC2, LSG1, LTN1, LTV1, LUC7L, LY6G5B, LYRM2, LZTR1, MACO1, MAGEA9B, MAGEC1, MALT1, MAN1A1, MAN1A2, MAN2A1, MAN2A2, MAN2B1, MAN2C1, MANEA, MAP2K7, MAP3K2, MAP4K3, MAPK8IP3,
MAPKBP1, MARCKS, MARF1, MAST3, MAU2, MBD1, MBNL1, MBTPS1, MCL1, MCM9, MCPH1, MCRIP1, MDM4, MDN1, MED13, MED23, MED25, MED29, MEF2C, MEF2D, MEGF8, MEX3C, MFSD11, MIA3, MICOS13,
MINAR1, MISFA, MLH3, MOB3A, MOGAT3, MORC3, MPHOSPH10, MRPL4, MRPS10, MS4A1, MSI2, MSMO1, MTARC2, MTHFR, MTIF3, MTMR10, MTMR7, MTMR9, MTRF1L, MTRR, MTSS1, MVP, MX1, MXI1, MYB,
MYBBP1A, MYC, MYCBP2, MYO1D, MYO1F, MYO1G, MZF1, NAA25, NABP1, NACC1, NADK, NAT10, NBPF10, NBPF14, NBPF15, NCBP2, NCLN, NCOA7, NDUFA11, NDUFA3, NDUFAF4, NECAP1, NECTIN1, NEK6, NFAT5,
NFE2L2, NFE2L3, NFYA, NLRP11, NLRP2, NLRP2B, NLRP5, NME1-NME2, NOL6, NOL7, NOL8, NOP2, NOP9, NPC1, NPIPB3, NPR2, NR1H2, NRG2, NUDT3, NUGGC, NUP43, NUS1, NXPE3, OFD1, OPA3,
OPLAH, ORAI2, OSER1, OSTM1, OTUD5, OTULIN, P2RY10, P2RY8, PABPC1, PAIP2, PANK3, PAPOLA, PAQR6, PARP6, PARP9, PAXBP1, PBX2, PBXIP1, PCSK7, PDCD11, PDCD2, PDCD4, PDE7A, PDGFA, PDPK1,
PDZK1, PEG10, PET100, PEX3, PFDN5, PFDN6, PGPEP1, PHACTR1, PHETA2, PHF1, PHF10, PHF11, PHIP, PI4KB, PIGU, PIH1D2, PIKFYVE, PKM, PLEC, PLEK, PLGLB1, PLGLB2, PLVAP, PMM2, PNISR,
PNKP, PNPLA6, PNRC1, POLH, POLR1A, POLR1D, POLRMT, POMGNT1, POMP, POU2AF1, POU2AF3, POU6F1, PPAN-P2RY11, PPARGC1A, PPFIA3, PPIL2, PPM1A, PPM1L, PPP1R10, PPP1R12C, PPP1R9B, PPP2R5D, PPP3CB, PPP3CC, PPP4R3B,
PPP6R1, PRDM1, PRDM10, PRDM15, PRDM2, PREX1, PRKRIP1, PRMT1, PROC, PRPF3, PRPF31, PRRT1B, PSMC4, PSMD2, PSMD6, PSMD8, PSME4, PTCD3, PTCHD4, PTGER4, PTGES3, PTK2B, PTOV1, PTP4A3, PTPRG,
PUM2, PUS3, PYDC1, QKI, QRSL1, QTMAN, QTRT1, R3HDM4, RAB11FIP1, RAB30, RAB4B, RAB6B, RAB9A, RABEP2, RABGGTB, RAD23A, RALGDS, RALGPS2, RAMP3, RAP1A, RAPGEF1, RAPH1, RARS2, RB1CC1, RBIS,
RBM15, RBM26, RBM3, RBM5, RBPMS, RBSN, RDH10, RDH11, RDH13, REC8, REPIN1, RETREG3, REV3L, REXO1, RFFL, RFLNB, RGCC, RGPD5, RGPD6, RHOH, RICTOR, RIOX2, RNASEK, RNF11, RNF139,
RNF149, RNF19A, RNGTT, RORA, RPF2, RPL13A, RPL17-C18orf32, RPL18, RPL28, RPL7, RPS10, RPS10-NUDT3, RPS11, RPS12, RPS15, RPS18, RPS19, RPS5, RPS6KB2, RPS6KC1, RPS6KL1, RPUSD4, RRAGB, RRBP1, RRP12,
RRP36, RSAD2, RSKR, RUBCN, RUNX1, RUNX2, RUVBL2, RWDD1, RXRB, RYBP, S1PR2, SAMD4B, SARS2, SCAF1, SCAF8, SCN3A, SDC1, SEC14L2, SELENOT, SEPHS1, SERINC1, SERINC3, SERINC5, SERPINB9, SERTAD3,
SESN1, SETX, SF3B5, SFMBT2, SFTPA2, SGK1, SGPP2, SGSH, SGTA, SH3YL1, SHFL, SHPRH, SIAH2, SIDT2, SIGLEC6, SIN3B, SIRT2, SLAIN1, SLAMF7, SLC17A5, SLC20A2, SLC25A32, SLC25A44, SLC25A46, SLC30A7,
SLC35A1, SLC38A2, SLC38A6, SLC39A7, SLC46A3, SLC51A, SLC5A6, SLC60A2, SLC6A6, SLC7A5, SLC7A6, SLC9B2, SMARCA4, SMCHD1, SMG1, SMG5, SMIM10L1, SMIM44, SMIM7, SMOC2, SNRPC, SNRPD3, SNX13, SNX14, SNX16,
SNX3, SNX4, SOD2, SON, SOS1, SOX5, SP100, SPAG6, SPAG9, SPHK2, SPOCK2, SPRED3, SPRR1A, SPRR2D, SQLE, SRF, SRPK1, SRPRA, SRRD, SRRM2, SRRM5, SSB, SSBP2, SSTR3, ST3GAL1,
ST3GAL6, ST6GALNAC4, ST6GALNAC6, STAT1, STK17B, STK38, STS, STX10, STX12, SUB1, SUGP2, SUPT5H, SUPT6H, SYBU, SYMPK, SYNCRIP, SYNGR1, SYNJ1, SYT12, SZT2, TAB2, TAF11, TAF1D, TAF4B, TAGAP,
TANK, TASL, TBC1D17, TBC1D25, TBC1D7, TBCB, TBCC, TBCEL, TBK1, TBP, TBPL1, TBX19, TCEAL9, TCF7L2, TCP1, TELO2, TFCP2, TFDP2, TFPT, TGFB1, TGOLN2, TIMM50, TIMP1, TIPRL, TLL1,
TLR7, TM2D3, TMEM132D, TMEM147, TMEM161A, TMEM165, TMEM167B, TMEM181, TMEM183A, TMEM184B, TMEM200A, TMEM259, TMEM80, TMEM9B, TMPRSS9, TNFAIP3, TNFRSF10A, TNFRSF10D, TNFRSF17, TNFRSF18, TNFRSF19, TNKS, TNPO2, TNXB, TOMM6,
TOR1AIP2, TP53INP1, TP63, TPM4, TPO, TPST2, TRAF3, TRAM2, TRAPPC8, TRDMT1, TRIM52, TRIM8, TRMT11, TRMU, TRPC4, TRPV3, TSC1, TSC2, TSPOAP1, TSR1, TTC28, TTLL3, TUBGCP6, TUG1, TULP4,
TUT7, TXK, TXNDC5, TXNIP, TYK2, U2AF1L4, UAP1, UBA2, UBA52, UBAP2L, UBE2G1, UBE2G2, UBE2J1, UBE2K, UBE4A, UBL5, UBN1, UBQLN2, UBR1, UBR2, UBR5, UBXN4, UFD1, UFL1, UHMK1,
URB1, URI1, USP34, USP38, USP47, USP49, USP5, UTP20, UTP25, UTP3, VASP, VCPIP1, VDAC3, VEGFA, VIRMA, VMA21, VPS13B, VPS13D, VPS28, VPS52, VPS53, VPS54, VRK3, WDR26, WDR27,
WDR3, WDR35, WDR46, WHAMM, WHRN, WNT10A, WNT5B, WRN, WTAP, WWP1, XAB2, XAGE1A, XBP1, XIAP, XKR6, XPO5, XYLT1, YIPF2, YJEFN3, YPEL5, YTHDF3, YWHAG, ZBP1, ZBTB22, ZBTB24,
ZBTB40, ZBTB46, ZBTB49, ZBTB7A, ZC3H12B, ZC3H6, ZDBF2, ZDHHC11, ZDHHC14, ZFAND2A, ZFAND5, ZFC3H1, ZFP36, ZKSCAN1, ZMAT3, ZNF146, ZNF175, ZNF189, ZNF217, ZNF235, ZNF263, ZNF275, ZNF276, ZNF292, ZNF317,
ZNF331, ZNF335, ZNF341, ZNF383, ZNF419, ZNF426, ZNF461, ZNF480, ZNF507, ZNF529, ZNF546, ZNF557, ZNF562, ZNF572, ZNF580, ZNF587, ZNF608, ZNF655, ZNF706, ZNF71, ZNF738, ZNF761, ZNF770, ZNF780B, ZNF791,
ZNF800, ZNF814, ZNF85, ZNFX1, ZNG1E, ZNRF2, ZRANB2, ZSCAN32, ZUP1

Gene set: GSE171837 0 V 2 BORTEZOMIB HUMAN
Study: GSE171837
